Organism: Homo sapiens
Source: Enrichr library RNAseq Automatic GEO Signatures Human
Set type: genes differentially expressed between conditions of a GEO RNA-seq study

Up-regulated or higher (250):
ABCB4, AC009336.19, ACTC1, ACVR1C, ADD2, ADPRH, ADPRHL1, AJAP1, AKAP6, ALX4, ANK3, ANKH, ANKRD1, ANKRD29, ANKRD6, AOX1, APOL6, AQP1, ARRDC4, B3GALT5, BAIAP2L1, BCL11B, BEGAIN, BHMT2, BNC1,
BRINP1, C10orf90, C12orf75, C3orf70, CABLES1, CCDC85A, CD40, CD55, CDC20P1, CDH10, CDH8, CDKN2A, CFAP91, CH25H, CHSY3, CLCN3P1, CMKLR1, CNTN3, COL6A6, CPXM2, CPZ, CRYBG1, CSGALNACT1, CSMD2, CTNND2,
CTSK, CYP27C1, DAB2, DAPK1, DCLK1, DKK2, DLG1, DNAJC6, DNMBP, DOCK9, DPT, DPY19L2P3, DSP, DYSF, EBF1, EBF3, EHD4, ELL2, EMILIN2, EMX2, EN1, ENDOD1, ENPEP, ENPP2, EPB41L4B,
EPDR1, EPHB3, ERLIN1, EVA1A, F13A1, FAM167A, FAS, FBN2, FBXO16, FER1L6, FGFR2, FHAD1, FHOD3, FMN2, FNDC1, FOSL2, FOXL2, FOXL2NB, FRAS1, FREM1, FRMD3, FRMPD3, FZD3, GABRA3, GABRE,
GALNT10, GALNT14, GALNT15, GAS1, GCNT4, GDF6, GPNMB, GRAMD1B, GRIA1, GRIA3, GRIN2A, HAPLN1, HOXA10, HOXC10, HOXC4, HOXC5, HOXC6, HOXC8, HOXC9, HOXD1, HOXD3, HOXD4, HOXD8, HOXD9, HPSE,
HS3ST6, HSPB3, HTR2A, IFI44, IFITM1, IGFBP7, IRF6, IRX1, IRX2, IRX2-DT, IRX3, IRX5, ITGA8, JHY, KCNQ3, LAMA3, LGR4, LHFPL6, LHX9, LIMA1, LINC03124, LY6E, MAB21L1, MAFB, MALL,
MARK1, MB21D2, MBL1P, MFAP3L, MGAT5B, MICE, MID2, MISP, MLKL, MRAP2, MSX1, MX2, MYPN, MYRIP, NCALD, NHERF1, NKX2-6, NKX3-1, NLRP10, NPTX2, NRN1, NSUN7, NTRK2, OAS2, OPCML,
PAX3, PCGF5, PCOLCE2, PCSK5, PDE7B, PEG3, PENK, PGF, PHACTR1, PITX2, PLA2R1, PLPP4, PRRX1, PRRX2, PRUNE2, PTGFR, PTGS2, PTPN20, PTPN22, QPCT, RAB11FIP2, RAB11FIP5, RASSF9, RCAN2, RFLNA,
RGMA, RIPK4, RNF144B, RP11-834C11.7, RPS4Y1, RRAS2, RUNX3, SAMD5, SCIN, SCRG1, SERPINE2, SETBP1, SFRP4, SGMS2, SH2D4A, SH3BP5, SIM1, SIPA1L1, SLC17A7, SLC20A2, SLC22A15, SLC39A8, SLC7A8, SLIT3, SNTG2,
SORBS2, SPMAP2, SPP1, STAC, STK26, STK32A, STS, SULF2, TAFA5, TBX15, TBX18, TENM2, TFAP2A, TFAP2C, TIAM1, TIAM2, TLR4, TMEM132D, TMEM45A, TPD52L1, TRPC4, TWIST2, XAF1, XG, ZNF536

Down-regulated or lower (250):
A2M ABCC9 ABCG1 ACTG2 ADAT2 ADGRG6 ADGRL3 ADH1B AL034550.1 ANO1 APOE ARID3A ARVCF ASTN1 ATP2B3 B3GALT1 B4GALNT4 BCAM BCHE BDKRB2 C1QL1 C20orf96 CABP7 CACNA1H CACNG7
CACNG8 CADM1 CADM4 CAMK2N1 CASTOR3P CCDC136 CD4 CD9 CDH6 CDKN1C CELSR2 CERS1 CHL1 CIRBP CLGN CLIP4 CLU COL18A1 COL4A5 COL4A6 COL9A3 CORO7 CPA6 CRACD CRIP2
CRISPLD1 CRLF1 CTSC CTTNBP2 CYGB CYRIA DACH2 DGKG DIP2C-AS1 DIPK1B DIPK2A DLL3 DNAJC18 DNMT3A DOK6 DPYSL4 DYNC1LI2 EDNRB EFNB1 EGR3 ELFN2 ENPP1 EPHB2 ETV1 EYA2
EYA4 F3 FAIM2 FAM162B FAM20C FBLN7 FBXO41 FGL2 FIBCD1 FLRT2 FOXF1 FOXF2 FRMPD4 FXYD1 FXYD2 FZD4 GABRA2 GAL GJC2 GNG2 GPC6 GPR173 GPR37 GYG2 HAND2
HGF HOXA1 HOXA2 HOXA3 HOXA4 HOXA5 HOXA6 HOXA7 ICAM5 IQCN KCNA3 KIAA1549 KLHL23 LAMA5 LASP1NB LBR LCNL1 LGALS3BP LIF LPAR3 LRFN5 MAML3 MAOB MATCAP1 MATN3
MBOAT2 MDK MEX3A MIDN MKNK2 MMP23A MMP23B MPG MSC MSI2 MTUS1 MVB12B NALF1 NFIB NINJ1 NINL NOL4L NPTX1 NPW NR2F1 NR2F2 NTPCR OBSCN PAQR5 PBX1
PCBP4 PCDH7 PCDHGB6 PDE3B PDGFD PDGFRL PGM5 PID1 PIK3C2B PKIA PKNOX2 PLPPR3 PLPPR5 PLTP PLXDC2 PRCD PRDM6 PRDM8 PRKX PSD PTGDS PTGER2 PTGS1 QPRT RAB38
RAMP1 RAP1GAP2 RARRES2 RASL12 RASSF2 RASSF3 RBP1 RCOR2 RELN RHBDF1 RNF38 ROBO2 RPAIN SARDH SCG5 SCN5A SCN9A SCX SDK1 SEMA3A SEMA4C SEMA4D SEZ6L2 SGCZ SH3RF3
SH3TC1 SHC3 SHD SHISAL1 SIM2 SKAP2 SLC25A29 SLC29A4 SLC7A2 SLITRK5 SLITRK6 SMOC1 SNURF SOBP SOX5 SOX9 SPECC1 SPTBN2 SRL ST8SIA4 SUN2 SYT1 SYT11 SYT17 TAMALIN
TBL1X TBX2 TBX3 TBX4 TBX5 TGFB2 TMEM200C TMEM35A TMEM59L TMTC1 TOR4A TRHDE TRIM74 TRPC6 TUBB3 UNC5B USP44 VASH1 VASH2 WFIKKN2 XKRX ZBTB46 ZNF286A ZNF74 ZNF853

Gene list: Prrx2 Hey2 Double Ascl1-Induced GSE125692 1
Study: GSE125692
